colon cancer DOID-219 mouse GSE63032 sample 662
Mus musculus, Enrichr library Disease Perturbations from GEO

Study: GSE63032
Set type: genes differentially expressed in disease samples or models against controls
Resource: http://www.ncbi.nlm.nih.gov/geo/

Up-regulated or higher (283):
Nploc4, Rorc, Ccl6, Cdkn1a, Slc20a1, Sec24a, Pde8a, Mocs1, Atp8b1, Csrp3, Mt1, Tmem38b, Gclm, Zscan21, Nos1, Gadd45a, Acss1, Sdad1, Ip6k3, Lmod2, Stat3, Rpp40, Fibin, Eda2r, Ctla2a,
Ctxn3, Heatr1, Mocos, Ppbp, Mustn1, Bnip3, Retreg1, Bmp2k, Pgm5, Plvap, Thumpd3, Tnfrsf12a, 6430548M08Rik, Prg4, Sesn1, Nfil3, Anxa4, Tmem176b, Phaf1, Oard1, Sbno2, Flnc, Samd4, Nxpe3, Il4ra,
Oser1, Fkbp5, Tfdp2, Mapk1ip1, Eif4a1, Psmd11, Lrrc2, Cxcl14, Hspb7, Otulin, Hgs, Psmd3, Ezh1, Akt1, Adgrl4, Glul, Hspb1, Mir29a, Arxes2, Gucd1, Plin5, Map1lc3b, Nr4a3, Lcn2, Myc,
Filip1, Lvrn, Ifi30, Xdh, C4b, D17H6S56E-5, Psmd2, Catsper2, Tbc1d15, Il6ra, Ctps2, Cyyr1, Ddx21, Slc60a2-ps2, Zpr1, Eif4ebp1, Cstf1, Utp11, Ifi205, Galnt15, Hbb-b1, Ddx18, Csf2rb2, Tango2, Selp,
Fbxo32, Naa25, Gnl2, Psma7, Nmt1, Ampd3, Vegfd, Fxyd5, Gas5, Impdh2, Tcp11l2, Slc15a4, Ctsl, Slc10a6, Atp6v1h, Lox, Scgb3a1, Dnttip2, Anp32b, Hba-a1, Lpin1, Asb11, Osmr, Abcb1b, Pkp4,
Ptp4a1, Alas2, Abcc8, Depp1, Mphosph10, Nop58, Pnpla2, Pdp2, Psmd4, Ube4a, Hbb-bt, Psmc2, Plac8, Apod, 6230400D17Rik, Arl8a, Acox1, Tubb4b, Acot1, Appl2, Ppp1r27, Glycam1, Nop14, Lrrc58, Slc39a14,
Ddx56, Rhou, Arhgap26, Sim2, Eif3a, Rrp12, Rora, Gnl3, Peg3, Snord22, Egln3, Nfkbib, Elk4, Gramd1b, Ssh2, Tmem176a, Ca4, Slc12a2, Hmox1, Ddx27, Lrg1, Abra, Fah, Sting1, Gm13363,
Mknk2, Nub1, Rnf125, Pik3r1, Klhl40, Catsper4, Slc7a2, Cth, Avil, Ccdc174, AI607873, Gck, Ankrd1, Tmbim1, Pvr, Tacc2, Myh14, Npc1, Pdk4, Pir, Trim63, Cebpd, Hmgb2, Klhl38, Mmp3,
Lonrf3, Eci2, Tsr1, Ubxn4, Adcy2, Klhl30, Slc3a2, Vgll2, Rasa3, Cnksr1, Zwint, Snord73b, Scn7a, Mt2, Srxn1, Map3k8, Tlr4, Gaa, Aebp1, Ranbp9, Lrrc30, Edem1, Fgl2, Rnf113a2, Ddit4,
Samhd1, Fbxo31, Angptl4, Gda, Noc3l, Hsph1, Serpina3n, Zrsr2-ps1, Il2rg, Hp, Phlda3, Tgif1, Sbds, C3, Ucp2, Clip1, Pnpla7, Pck1, Gtpbp4, Rassf4, Impact, Stab2, Sat1, Vars1, Csf2rb,
Atf3, Arrdc3, Gpx3, Fetub, Acad12, Slc25a34, Sik1, Rbl2, Utp14a, Pum3, Adamts9, Tmem100, Acot2, Plin4, Plekhm2, Ankrd2, Cxcl13, Ucp1, Trmt1, Bmal1, Xirp1, Doc2b, Bex1, Gabarapl1, Ugp2,
Lbp, Zfp346, Rps27rt, Ftsj3, Cfh, Psmd8, Entpd1, B4galt1

Down-regulated or lower (317):
1700025G04Rik, 2700099C18Rik, 6430571L13Rik, 9330159F19Rik, A930018M24Rik, Aamdc, Abca9, Abcd2, Ache, Actc1, Actr3b, Adgrl1, Adk, Adora1, Agbl1, Aimp2, Ak1, Akap6, Akr1b10, Alpl, Amd1, Amd2, Ampd1, Angptl2, Ank1,
Ankrd9, Apobec2, Aqp4, Arhgef9, Asb18, Atp1b1, Atp1b2, BC023105, Bcl6, Best3, Bhlhe41, Bpgm, Cacna1s, Cacna2d1, Cacna2d4, Calm2, Calm3, Carns1, Casq1, Cbr2, Ccng1, Cd59b, Cdh13, Cdh4, Cdk19,
Chad, Chrne, Ciart, Cib2, Cimap1d, Ckmt2, Clcn1, Cmbl, Cntfr, Coa5, Col12a1, Col1a1, Col1a2, Col3a1, Col6a1, Col6a3, Comp, Coq7, Cox7a1, Cpe, Cpq, Cptp, Crhr2, Cuedc1, Cyc1,
Dbp, Dcbld2, Ddit4l, Deptor, Dhrs1, Dhrs7c, Dipk1a, Dlat, Dock4, Dpt, Dusp1, Dusp10, Dusp14, Dynll2, Eepd1, Eml1, Esr1, F830001A07Rik, Fam131a, Fam78a, Fbxl17, Fgd4, Filip1l, Fitm1, Fmod,
Fndc1, Fndc5, Frzb, Fsd1l, Fsd2, Gadd45g, Gadl1, Gamt, Gatad1, Gdap1, Gdf11, Ghr, Gid4, Gm10759, Gm4841, Gpd1, Gpr155, Grb14, Grem2, Gsta4, Gtf3c6, Hacd1, Hhatl, Hjv, Homer1,
Htra1, Idh3a, Ifit3b, Igfbp5, Islr, Itga4, Itgb1bp2, Itgb6, Itih5, Itm2a, Jarid2, Jph2, Kcnab1, Kcnc1, Kcng4, Kctd15, Kera, Klhl23, Ky, Ldb3, Lgals1, Lgi1, Lrrc38, Lrrc39, Lrrfip1,
Lrtm1, Lsmem1, Ltbp4, Lum, Lynx1, Maf, Magix, Mamstr, Man2a2, Map2k6, Map3k7cl, Map7d1, Mb, Mef2c, Mettl21c, Mettl21e, Mical2, Mir1a-1, Mpp3, Mrtfa, Msrb3, Mss51, Mtfp1, Myl1, Myl3,
Mylk4, Mylpf, Myoz3, Narf, Ndufa9, Ndufc1, Ndufs1, Ndufv3, Nes, Neto2, Nkain1, Nmrk2, Nqo2, Nr4a1, Nrep, Nt5c1a, Ntmt2, Oaz2, Ociad2, Ola1, Osbpl6, Ostn, Oxct1, Palld, Pcp4l1,
Pcyox1, Pde4a, Pde7b, Pdlim7, Pdp1, Perm1, Pfkfb1, Pgam2, Pgm2, Phka1, Phkg1, Phtf2, Pitpnc1, Pkia, Pkm, Pak1, Pla2g7, Plaat1, Plcd4, Pld5, Plekhh3, Plpp7, Pnck, Pon3, Popdc2,
Ppat, Ppm1l, Ppp2r3a, Prkag3, Prxl2b, Psd3, Ptges3l, Ptp4a2, Ptprs, Ptx3, Pvalb, Rab40b, Ramp1, Rarb, Rasgrp3, Reep1, Retnla, Rhbdl1, Rtkn2, Rxrg, Satb1, Scd1, Scn1b, Scn4b, Sdhd,
Sema3a, Sema3c, Sema4d, Sema6c, Serpine2, Serpinf1, Sfrp2, Sh3bgr, Slc16a3, Slc25a11, Slc25a12, Slc25a30, Slc37a4, Slc38a3, Slc41a3, Slc45a4, Slc8a3, Slc9a2, Smarcd3, Smco1, Smox, Smpdl3b, Smtnl2, Smyd1, Snrpn,
Sntb1, Sobp, Sorbs2, Sparcl1, Sspn, Ssx2ip, Stac3, Stxbp4, Styx, Synm, Synpo2l, Sypl2, Taco1, Tbx15, Tcea3, Tfrc, Tirap, Tle5, Tmem109, Tmem126a, Tmem64, Tmtc1, Tmx2, Tnmd, Tob1,
Tomm40l, Tpi1, Trak1, Trim35, Trim7, Trp53inp2, Tspan3, Ufsp1, Uqcrc1, Usp17ld, Usp2, Wfdc1, Wls, Wnt5a, Xpr1, Zbtb18, Zbtb47
